nalbuphine-2063
Homo sapiens, Harmonizome dataset CMAP Signatures of Differentially Expressed Genes for Small Molecules

Set type: small molecule perturbation
Association: gene-small molecule associations by differential expression of gene following small molecule perturbation
Measurement: gene expression by microarray

Increased expression (99):
- AKAP13 (A-kinase anchoring protein 13)
- ANKRD12 (ankyrin repeat domain 12)
- ARL1 (ARF like GTPase 1)
- ARTN (artemin)
- ATP10A (ATPase phospholipid transporting 10A (putative))
- ATP2A3 (ATPase sarcoplasmic/endoplasmic reticulum Ca2+ transporting 3)
- BCKDHB (branched chain keto acid dehydrogenase E1 subunit beta)
- BTRC (beta-transducin repeat containing E3 ubiquitin protein ligase)
- CAND2 (cullin associated and neddylation dissociated 2 (putative))
- CCL20 (C-C motif chemokine ligand 20)
- CDC42EP2 (CDC42 effector protein 2)
- CELSR2 (cadherin EGF LAG seven-pass G-type receptor 2)
- CLN8 (CLN8 transmembrane ER and ERGIC protein)
- COQ7 (coenzyme Q7, hydroxylase)
- CORO1A (coronin 1A)
- EIF3A (eukaryotic translation initiation factor 3 subunit A)
- ELF3 (E74 like ETS transcription factor 3)
- ERAP2 (endoplasmic reticulum aminopeptidase 2)
- ETV5 (ETS variant transcription factor 5)
- EXOSC2 (exosome component 2)
- FGF1 (fibroblast growth factor 1)
- FGFR1 (fibroblast growth factor receptor 1)
- FLOT2 (flotillin 2)
- GFOD2 (Gfo/Idh/MocA-like oxidoreductase domain containing 2)
- GLCE (glucuronic acid epimerase)
- GPR19 (G protein-coupled receptor 19)
- GTF2H3 (general transcription factor IIH subunit 3)
- HADHA (hydroxyacyl-CoA dehydrogenase trifunctional multienzyme complex subunit alpha)
- HMGCS1 (3-hydroxy-3-methylglutaryl-CoA synthase 1)
- HOMER3 (homer scaffold protein 3)
- HOOK1 (hook microtubule tethering protein 1)
- IFT122 (intraflagellar transport 122)
- IGFBP5 (insulin like growth factor binding protein 5)
- IL6ST (interleukin 6 cytokine family signal transducer)
- IQSEC2 (IQ motif and Sec7 domain ArfGEF 2)
- KDM2A (lysine demethylase 2A)
- KIAA0930 (KIAA0930)
- KIRREL1 (kirre like nephrin family adhesion molecule 1)
- KLHL36 (kelch like family member 36)
- KRIT1 (KRIT1 ankyrin repeat containing)
- LINC00339 (long independently transcribed non-coding RNA 339)
- LRRK1 (leucine rich repeat kinase 1)
- LYPD1 (LY6/PLAUR domain containing 1)
- MARCKS (myristoylated alanine rich protein kinase C substrate)
- MAST2 (microtubule associated serine/threonine kinase 2)
- MEF2C (myocyte enhancer factor 2C)
- MPI (mannose phosphate isomerase)
- MTCL2 (microtubule crosslinking factor 2)
- MUC1 (mucin 1, cell surface associated)
- MYRF (myelin regulatory factor)
- NDUFA5 (NADH:ubiquinone oxidoreductase subunit A5)
- NFIB (nuclear factor I B)
- NR4A2 (nuclear receptor subfamily 4 group A member 2)
- NUMA1 (nuclear mitotic apparatus protein 1)
- OTUB2 (OTU deubiquitinase, ubiquitin aldehyde binding 2)
- P2RY6 (pyrimidinergic receptor P2Y6)
- PACS1 (phosphofurin acidic cluster sorting protein 1)
- PCDH1 (protocadherin 1)
- PCYT2 (phosphate cytidylyltransferase 2, ethanolamine)
- PDCD6 (programmed cell death 6)
- PDGFA (platelet derived growth factor subunit A)
- PER3 (period circadian regulator 3)
- PI4K2A (phosphatidylinositol 4-kinase type 2 alpha)
- PKP4 (plakophilin 4)
- PLEKHM1 (pleckstrin homology and RUN domain containing M1)
- POM121 (POM121 transmembrane nucleoporin)
- PPP1R12B (protein phosphatase 1 regulatory subunit 12B)
- PPP4R3A (protein phosphatase 4 regulatory subunit 3A)
- PTPRE (protein tyrosine phosphatase receptor type E)
- RABGAP1L (RAB GTPase activating protein 1 like)
- RALGPS1 (Ral GEF with PH domain and SH3 binding motif 1)
- RAPGEF5 (Rap guanine nucleotide exchange factor 5)
- RBM42 (RNA binding motif protein 42)
- RHOT2 (ras homolog family member T2)
- RTL10 (retrotransposon Gag like 10)
- S1PR1 (sphingosine-1-phosphate receptor 1)
- SAYSD1 (SAYSVFN motif domain containing 1)
- SCAPER (S-phase cyclin A associated protein in the ER)
- SEL1L (SEL1L adaptor subunit of SYVN1 ubiquitin ligase)
- SLC23A2 (solute carrier family 23 member 2)
- SLC30A1 (solute carrier family 30 member 1)
- SLC30A5 (solute carrier family 30 member 5)
- SMAD5 (SMAD family member 5)
- SMARCA4 (SWI/SNF related BAF chromatin remodeling complex subunit ATPase 4)
- SMG1 (SMG1 nonsense mediated mRNA decay associated PI3K related kinase)
- TAF13 (TATA-box binding protein associated factor 13)
- TAF4B (TATA-box binding protein associated factor 4b)
- TCF25 (TCF25 ribosome quality control complex subunit)
- TCF4 (transcription factor 4)
- TGFB1I1 (transforming growth factor beta 1 induced transcript 1)
- TLN2 (talin 2)
- TRIM45 (tripartite motif containing 45)
- TTC38 (tetratricopeptide repeat domain 38)
- TTLL7 (tubulin tyrosine ligase like 7)
- U2SURP (U2 snRNP associated SURP domain containing)
- UGT8 (UDP glycosyltransferase 8)
- XYLB (xylulokinase)
- ZNF552 (zinc finger protein 552)
- ZNF587 (zinc finger protein 587)

Decreased expression (100):
GRWD1 MPP3 PARP3 ERCC2 CMKLR2 CLCN5 USP18 TRAIP PITPNM1 SEC14L2 SHPK PTK7 HIRA FAAP24 LIMS2 STAG3L4 LZTS3 MGMT SPSB1 TMC5 LHX6 ERMP1 FURIN PAQR4 RAB4B
HINFP SIRT2 BCAS3 TNFSF13 SMPDL3B FAM53B BMP15 DCLRE1A SH3BGR ARHGAP45 BRAF ECI1 KIFAP3 HDAC5 GTPBP2 TNFRSF14 PPP2R1A CHMP6 SYT17 SLC35F6 SAMD9 ZNF813 SLC12A6 H2AC11 SDC3
KBTBD11 ARHGAP12 LY6G5C CNNM4 ZNF862 TUBA3D MAGEH1 TRMT2A HOXB13 KRT8P12 TPRA1 KDM5C TPCN1 FCHSD2 ORAI3 TGFB3 SETD1B GALT DEF6 AXIN1 DMTF1 TEDC2 YJU2B ANKZF1 BCL9
ZC3H12A SEC61A2 XPNPEP3 ZFYVE16 NGF GLI3 TKFC SIX1 PEX26 CCDC85C SLC43A1 RGS19 PHLDA3 MNX1 ZNF574 APOL6 KRT15 NT5M DUSP8 PRAME PRRG4 PPBP MAPK3 LINS1 CRYBA2
